# Up-regulated Soluble Proteins In Cerebral Cortex Of 8 Wk R6/2 Mice PXD004973

Organism: Mus musculus
Source: Enrichr library HDSigDB Mouse 2021
Set type: gene signatures collected for Huntington's disease research
Resource: https://www.hdinhd.org/

Genes (730):
Coro2a, Mob3a, Evi5, Acad8, Mospd2, Rgl1, Ap3d1, Cand1, Cx3cr1, Slc35b1, Antxr2, Coq8a, Thoc1, Ptk2b, Slc6a3, Slc40a1, Gk2, Sec23a, mt-Co2, Tgm2, Ttc39c, Celf2, Slitrk1, Kif9, Csad,
Syt10, Adat1, Wwtr1, Adgrb3, Scyl2, Runx1, Fstl5, Sorl1, Mmachc, Txnrd1, Nup54, Usp4, Tril, Tsc1, Myo1d, Fbxl6, Xpot, Arhgap39, Gabrd, Rnf187, Rab27b, Dhx34, Map2k7, Cmtr1, Castor2,
Cdc45, Clip3, Dhrs4, Uchl5, Mlec, Alkbh4, Als2, Osbpl10, Birc6, Itgav, Tbc1d25, Asns, Trnt1, Trappc9, Slc2a5, Plxdc1, Ruvbl1, Baiap3, Osbpl3, Sqor, Gapvd1, Fam114a2, Rpl38, Qser1, Rps10,
Epn3, Ctnnbl1, Camk2n2, Mapkapk5, Inip, Ldha, Ptprt, Ostf1, Phf5a, Gfm1, Csnk1a1, Abl2, Castor1, Aebp2, Dst, Ndufaf4, Creg1, Ropn1l, Mical3, Ssb, Cdc20, Cd274, Inpp4a, Arhgap21, Anpep,
Smcr8, Nedd4, Kctd4, Cep112, Myom1, Ammecr1, Rnasel, Psme3, Prr15, Babam2, Pgp, Ypel1, Shisa5, Chst1, Txndc17, Dsp, Dnaaf1, Tmem179b, Nup160, Gtf2e1, Rrp8, Serpine2, Pet117, Parl, Ift43,
Plekha3, Oga, Vat1, Smad2, Ngb, Cbx3, Pdpk1, Nemf, Drg2, Septin9, Fads2, Dcaf11, Fmo1, Rab33a, Dcaf17, Chaf1a, Cp, Igbp1, Caly, Nudt22, Ppfia1, Prmt8, Pdk1, Ankrd28, Armcx1,
Crtc3, Gon4l, Epb41l3, Cdk16, Wrap73, Plekha7, Prrc2c, Gpr155, Gsta13, Sphkap, Fah, Rhot1, Fbp1, Det1, Necab3, Slc35b2, Psmd8, Mafk, Dld, Yars2, Tsc22d3, Gbgt1, Lonrf3, Rita1, Dtwd1,
Sh3bgrl2, Rit2, Dazap2, Aco2, Mageh1, Prepl, Slc25a25, Tom1l2, Mvb12a, Coro2b, Mgme1, Dgke, Rtp4, Cfap45, Rap2b, Smarcb1, Dcakd, Map3k4, Fsip1, Cables2, Naa16, Acsl4, Rpain, Rhoh, Ube2j1,
Hspa12a, U2af1l4, Garre1, Stag1, Stau1, Trip12, Psma6, Cpne7, Reep1, Sh3bp1, Dguok, Rab27a, Coq10a, L2hgdh, Srsf10, Cyp20a1, Maob, Commd9, Ly6g6e, Sec31a, Vezf1, Acly, Hspb1, Atg2b, Mplkipl1,
Ric8a, Enpp2, Wdr91, Urod, Tob2, Stxbp3, Snrpd3, Lsm4, Syngr3, Lratd1, C3, Smad9, Zbtb22, Sgms2, Timm50, Wdr53, Ddb1, Kcnip3, Gatd1, Mars2, Mad2l1bp, Ate1, Slc12a4, Rad1, Rps2,
Rps23, Zcchc10, Rpl28, Glcci1, S100a14, Ulk2, Rnft1, Nsfl1c, Odf2, Akr1b7, Tlr2, Clasp1, Pon1, Coq9, Rufy2, Pik3r1, Fktn, Mcemp1, U2af1, Pan2, Grik2, Lgalsl2, Mark4, Macf1, Ola1,
Vps33b, Yrdc, Dmgdh, Slc27a1, Ythdc2, Dhrs1, Dlgap1, Them4, Dhx15, Tmem62, Slurp2, Serac1, Ubtd2, Tmem176a, Plpp2, Uggt2, Efemp2, Ubxn7, Kcnma1, Elp6, Washc4, Gclc, Rbmxl1, Myef2l, Lynx1,
Prdx5, Klf13, Arhgef12, Fam81a, Dhrs7, Fbxw4, Fam107b, Ppil2, Crat, Ano10, Chaf1b, Mpdu1, Polr1d, Aldh2, Dnal1, Igfbp7, Xpnpep1, Pfn1, Ptprn2, Mrpl41, Mrps10, Abhd14b, Nans, Rasa3, Pi4k2a,
Elf2, Prdx6, Osbpl11, Actr6, Me2, Sun1, Knop1, Pcbp3, Dennd10, Krt83, Slc22a4, Tbp, Frmd6, Efhd1, Dcx, St6galnac4, Hic2, Chrna4, Acsl3, Ccar2, Hnrnpll, Afg1l, Dmac2l, Aldh18a1, Ttc9b,
Stk32b, Dcaf7, Pik3c3, Usp7, Rsrc1, Lrrc46, Rangap1, Rps7, Ppp2r5c, Gabrg1, Prpsap2, Mink1, Slc12a9, Slc25a19, Diaph3, Rhebl1, Mettl3, Coa5, Usp47, Ermp1, Csk, Emc3, Ttbk1, Stat1, Prkn,
Pcm1, Psmg1, Zcchc12, Plod1, Sik3, Ift46, Zbtb32, Tacc3, Phospho2, Usp11, Trrap, Srp19, Tanc2, Ms4a7, Rbmxl2, Dnm3, Npepl1, Rab26, Cenph, Map3k1, Sppl3, Mlf1, Sar1a, Rab5a, Dnajb7,
Gria3, Nipal1, Tubgcp5, Prmt1, Syt11, Kcnd1, Nbea, Fgf1, Abcf2, Rhoj, Amfr, Rad9a, Umps, Ank2, Tbpl2, Klhl35, Olr1, Sh3gl2, Rab36, Cad, Sack1d, Otof, Mrpl13, Lgi1, Tcp1,
Itsn2, Phkb, Snrpb, Spatc1l, Washc5, Cct3, Fam171a1, Tmem50a, Rab23, Spag6l, Camk1d, Ptpmt1, Pacc1, Mapk8ip3, Syt9, Cd86, Wnk1, Rplp1rt, Bcas3, Trmt6, Ints7, Plcl1, Kif2b, Pitpnm2, Prpf8,
Nxt1, Dcph1, Mrpl16, Prpf31, Ranbp3, Lamp2, Anapc1, Mapk15, Kctd6, Asb13, Wdsub1, Rasgef1c, Rasgef1b, Pak2, Agtpbp1, Gdap1l1, Slc4a7, Hsdl1, Hspa2, Lrrc8d, Glrx, Afg2a, Fcho2, St3gal5, Mdh2,
Slc22a5, Slc25a14, Mecr, Zbed3, Sms, Dpf1, Suclg2, Zmat4, Timm44, Ctbp2, Tekt1, Usp46, Sacs, Glo1, Naa35, Snx1, Gabrg2, Synj2, Rpl31, Rabggta, Uba6, Snx14, Comp, Bmp4, Rps3,
Smpx, Decr1, Ubac1, Rxrb, Cactin, Phka1, Gfod1, Hipk3, Apex1, Foxp4, Rp2, Dram1, Usp14, Asb3, Ssr1, Mrpl21, Gpd1, Vps13a, Aig1, Rpl23, Mtch2, Scg2, Dgki, Arl2bp, Gys1,
Dlat, Ddi2, Srp14, Anks3, Dstn, Fbxo25, Ebag9, Sdr39u1, Psmd11, Itgb1, Ufsp2, Elp4, Ttc8, Sec23b, Gria4, Tmtc1, Clec7a, Hdhd3, Rad18, Tsr2, Acsl1, mt-Atp8, Pdpr, Lyst, Olig1,
Arid3a, Slc30a3, Tlr6, Marchf7, Kcnj10, Cep89, Anks1b, Cyp2s1, Cd302, Mtarc2, Ttc32, Ufm1, Hspa12b, Abcb7, Kyat1, Pgap1, Rapgef4, Sh3bp5, Cwf19l1, Stk39, Abca1, Alox5ap, Maml2, Tenm4, Mfsd2a,
Mpc2, Wbp2, Elavl3, Srebf1, Hmgcs2, Prdx3, Slc25a3, Gstz1, Lat2, Adam22, Hs6st2, Mllt3, Ube2o, Rps16, Exo5, Flot1, Palld, Sde2, Vgll4, Gtf2a1, Pmepa1, Psmc5, Klkb1, Fzd1, Cyrib,
Tekt3, Trappc5, Rundc1, Wnk4, Cdk20, Rarres2, Sgcd, Cfap97d1, Heatr3, Gtf2h3, Pinx1, Ranbp6, Ing1, Zcrb1, Aaas, Gdpd2, Chrna6, Itsn1, Cmtm7, Emx1, Baiap2, Lrba, Khk, Pmm2, Vps35l,
Krt81, Tbl3, Abcc8, Dbt, Rapgef3, Pold4, Yme1l1, Osbpl8, Exoc2, Otud1, Nudt16, Pard6g, Hnrnpa0, Arf6, Fuom, Sympk, Tmod2, Cops5, Alad, Smg6, B4galt4, Pef1, Snrpn, Dlgap2, Vipas39,
Atrx, Oscp1, Nipa2, Uqcr11, Gstm2, Katnal2, Dhx33, Cyb5r1, Csnk1g3, Fbp2, Mrnip, Asf1b, Cdh22, Marchf8, Sestd1, Nucb2, Pcif1, Upf1, Ints10, Trpc5, Chic2, Twsg1, Iqcb1, Cntn4, Pcmtd1,
Chrna2, Trim27, Gramd1b, Maoa, Vps35, Nrbp2, Polr3b, Mrpl55, Retreg2, Gcn1, Cmpk1, Padi4, Hrg, Proser1, Cab39l, Il6st, Syn2, Scfd1, Elovl7, Ubl3, Apba3, Aldh3a2, Tpmt, Wars2, Tfrc,
Cds1, Gbp2b, Cdc37l1, Loxl3, B3galt5, Ldb3, Dennd6b, Atad5, Cd164, Tomm34, Vta1, Hcn2, Fxn, Rbp2, Fahd1, Prcc, Snx33, Lrrc57, Eci3, Wdr70, Ttc38, Cox5b, Deaf1, Dbn1, Pabpc1,
Ank3, Vdac2, Mtch1, Snph, Hivep2
